CPC014 VCAP 6H-bl-076-10.0
Homo sapiens, Enrichr library LINCS L1000 Chem Pert

Set type: genes differentially expressed after treatment with a drug or compound
Resource: https://clue.io/

Up-regulated or higher (55):
AAGAB, ABCA6, ACTL8, ADCYAP1, ADRA2A, AMDHD2, APBB2, ARFIP1, ARID5B, ASPN, BBX, C6orf47, CASP6, CCDC144A, CD8B, CEP170, CFH, CPS1, CREBBP, CSNK1G1, CYLD, CYP2A7, DOCK6, DPM2, EHD2,
EPB41L2, EPS15, ERG28, FMO5, FN1, FRZB, GABBR1, GPR161, HEMK1, HEXA, ICAM1, IFT81, INVS, IPO9, ITGA2B, KLF9, LGI1, LSM14A, MARS1, NCK2, PLS1, RAB11B, RBM48, RHOA, RNF34,
SORBS3, TEX41, TRAPPC11, TRAPPC6A, ZWILCH

Down-regulated or lower (38):
AKT1, NPM1, FKBP4, PTPRC, DSP, AKR1C1, ZNF148, PSMG1, RREB1, REEP4, LMX1B, HTR3A, EHMT1, ALDH3A2, PLEKHH3, AP1S1, ADCK2, B4GALT7, NPAS2, CEP135, RPA1, ATP8B2, GM2A, STAMBP, NPM3,
SERPINB13, MARF1, LHX1, SMNDC1, FTSJ1, ELK4, COLGALT2, PRX, NPEPL1, CCL5, CDKN2D, PKLR, TAF6
